Organism: Rattus norvegicus
Source: Enrichr library DrugMatrix
Set type: genes differentially expressed in rat or human cells and tissues after a compound
Resource: https://ntp.niehs.nih.gov/drugmatrix/

Up-regulated or higher (287):
Abcb6, Abcc3, Abcc4, Acaa1b, Adh1c, Adh4, Adora3, Afg3l2, Ak3, Akr1a1, Akr1b15, Akr1c14, Akr1d1, Akr7a3, Aldh3a2, Amfr, Anapc5, Anxa5, Aox1, Apoa1, Apoe, Arf4, Atp5f1d, Atp5mc2, Atp6ap2,
Bcap31, Bri3, Bsg, Btf3, C1qbp, C2, Calm3, Cavin3, Cd276, Cd63, Cd74, Cdipt, Cdv3l1, Cfl1, Cldn3, Clu, Cnn3, Coa5, Comtd1, Copa, Copg1, Copz1, Cox7a2l, Cpped1, Cpt1a,
Cr1l, Csad, Cxxc5, Cyp7a1, Dcakd, Ddc, Dgat2, Diaph1, Dnajc3, Dnpep, Dpp4, Dpys, Dynll2, Echs1, Eef1b2, Eef1g, Eef2, Eif3h, Emc10, Epcam, Ephx1, Ephx2, Esd, Fads1, Fads2,
Fam120a, Fasn, Fbxw5, Fem1b, Fgf2, Fkbp11, Fmo1, Ftcd, Fth1, Furin, G6pd, Gabarap, Gars1, Gbe1, Gc, Gclc, Gclm, Gphra, Gpnmb, Gpx2, Gsr, Gsta2, Gstm1, Gsta3, Gstp1, Gstt3,
Guk1, Haao, Hmga2, Hmgcr, Hmgn1, Hnrnpk, Hnrnpm, Hprt1, Hsd17b2, Hspa8, Ibsp, Immt, Irak1, Isyna1, Kcna2, Kdelr1, Kti12, Larp4b, Lcn2, Lman1, LOC100125365, Lyplal1, Macrod1, Manba, Med25,
Mfge8, Mfn2, Mif, Mpp1, Mrfap1, Mrps12, Mrps7, Msmo1, Myh9, Napa, Ndufa3, Ndufb10, Ndufb5, Ndufb7, Ninj1, Nipsnap3a, Nlgn2, Nme2, Nnt, Nomo1, Nqo1, Nsdhl, Orm1, Os9, Osbpl9,
P4hb, Pacc1, Pah, Pcbp1, Pck2, Pdia3, Perp, Pfdn1, Pgam1, Pgls, Pgrmc1, Pigr, Pitrm1, Pklr, Plbd2, Plin3, Plpp2, Pnpla2, Pold4, Ppp2ca, Ppp2cb, Prdx2, Prelid1, Psmd2, Ptgr1,
Pxmp4, Pyroxd2, Rab5if, Rack1, Rad23b, Rbbp7, Rbis, Rbpms2, Reep6, Rexo2, RGD1561181, RGD1563521, RGD1564906, Rmnd5a, Rnase4, Rnf10, Rnf130, Rpl10, Rpl10a, Rpl12, Rpl21, Rpl23, Rpl29, Rpl32, Rpl39,
Rpl6, Rps10, Rps11, Rps15, Rps19, Rps20, Rps3a, Rps5, Rps6, Rps8, Rpsa, Rrbp1, RT1-Da, Scarb1, Sdcbp, Sdf4, Secisbp2l, Selenbp1, Selenop, Serp1, Serpina10, Sert1, Slc22a1, Slc22a18, Slc25a10,
Slc25a25, Slc25a30, Slc37a4, Slc38a4, Slc39a4, Slc3a2, Slc40a1, Slc48a1, Slc4a4, Smad5, Smpd1, Snrpel1, Snw1, Snx3, Sptbn1, Ssr2, Stap2, Stard10, Stmn1, Stmp1, Stt3b, Tacr1, Tagln2, Taldo1, Tcea3,
Tceal9, Tcp1, Tfrc, Tm9sf2, Tmed10, Tmed7, Tmed9, Tmem134, Tmem147, Tmem176a, Tmem183a, Tmem205, Tmem248, Tmem97, Tprg1l, Tpt1, Tram1, Trappc13, Tsen34, Tspan31, Tubb5, Txn1, Ubl3, Ugdh, UGT1A6,
Ugt2b15, Uso1, Vdac2, Vmp1, Wdr13, Wdr83os, Wsb2, Xylb, Ybx1, Ybx3, Ywhah

Down-regulated or lower (313):
Abca8a, Abcb11, Abcc6, Acaa2, Acadl, Acadm, Acadvl, Acox2, Acp3, Acsl1, Acta2, Adhfe1, Adi1, Adtrp, Agpat2, Ahcy, Akap4, Alas2, Alb, Amacr, Anapc11, Ang, Apcs, Apoa5, Apoc1,
As3mt, Asgr1, Asgr2, Asic3, Aspg, Tat, Atp5mc1, Atp5mf, Atp5pb, Avpr1a, Azgp1, Baat, Banf1, Bola1, Btg2, Bzw1, C18h18orf32, C1qa, C3, C4bpa, C4bpb, C5h1orf210, C9, Ca3, Carhsp1,
Cbs, Ccl6, Cd302, Cdo1, Cela1, Cept1, Cib2, Cisd1, Clpx, Cmbl, Coq9, Cox14, Cox7b, Cp, Cpb2, Cpn1, Creld2, Crem, Crot, Crym, Cth, Ctsc, Cyb5a, Cycs, Cyp1a2,
Cyp2c11, Cyp2c22, Cyp2c6, Cyp2e1, Cyp3a18, Cyp3a23-3a1, Cyp4f6, Cyp51, Dcxr, Depp1, Dio1, Dnase1l3, Uox, Dpyd, Dram2, Dusp11, Ebp, Echdc1, Eci3, Egfr, Ehhadh, Eif2s2, Enpep, Etfb, F10,
Fabp1, Fabp7, Fahd2a, Fbp1, Fbxo9, Fcna, Fetub, Fgb, Fh, G6pc1, Gch1, Gchfr, Gck, Gckr, Gda, Ghdc, Gjb1, Glul, Gnmt, Grhpr, Grpel1, H1f0, Hacd2, Hacl1, Hadh,
Hal, Hao2, Hebp1, Hrg, Hsd17b10, Hsd17b6, HSD3B, Hspa5, Hspb3, Hspe1, Htra1, Iah1, Icam1, Id3, Idi1, Igfbp3, Il1rap, Insig2, Isca2, Itih3, Itih4, Ivd, Kat2b, Khk, Pnp,
Klkb1, Kmt2b, Kynu, Lamp2, Lamtor1, Lcat, Ldha, Ldhal1, Lipc, LOC100910973, LOC120101643, Lrp1, Lypla1, Manf, Map2k5, Mat1a, Mbl1, Mcee, Mdh2, Mgst1, Mpc1, Mrpl15, Mrpl32, Mrps25, Mrps5,
Msrb1, Mtarc1, Mtarc2, Mtch2, Mvd, Myd88, Ndfip1, Ndufa5, Ndufb11, Ndufb8, Ndufv2, Nipsnap1, Nit2, Nme3, Npc2, Nrep, Nubp1, Nupr1, Osgin1, Ostf1, Otc, Papss2, Pdcd2, Pdia4, Pdia5,
Peli1, Pemt, Pgap6, Phb2, Plaat3, Plac8, Plau, Plekhb1, Plg, Pmvk, Pnrc1, Ppa1, Ppp1r3c, Prdx1, Prlr, Proc, Prodh1, Prodh2, Prph, Psma2, Psma4, Psma5, Psma6, Psmb10, Psmb2,
Psmb3, Psmb4, Psmb7, Psmb9, Psme4, Psmg1, Pttg1ip, Puf60, Pxmp2, Rab11a, Rab38, Ran, Rarres2, Rbp1, Rcbtb2, Rdh11, Retsat, RGD1565157, RGD1565889, Rida, Rnf8, Rpl18, Rpl35a, Rraga, Rrp7a,
Sar1b, Sc5d, Sccpdh, Scp2, Sdc2, Sdf2l1, Selenof, Selenow, Sephs2, Serpina11, Serpina3c, Serpina3m, Serpina3n, Serpind1, Sigmar1, Slc10a1, Slc19a2, Slc22a7, Slc25a20, Slc6a13, Slco2b1, Slpi, Snrnp25, Sod1, Sparc,
Spp2, Srd5a1, Srsf5, Sub1, Suclg1, SULT1C1, Sult1e1, Sult2a1, Tarbp2, Tbca, Timm10, Timm23, Tm4sf4, Tmem256, Tnf, Tnfrsf9, Tpsb2, Trir, Tsc22d1, Tspan12, Tst, Ttn, Tubb4b, Ube2b, Ube2l6,
Unc5a, Upb1, Uqcc2, Urah, Usp5, Vkorc1, Vps29, Vps51, Vtn, Wfdc2, Ypel3, Zfand6, Zfp36l1

Gene list: Chloroform-600 mg/kg in Corn Oil-Rat-Liver-3d
